CPC012 VCAP 6H-BRD-K84855052-10.0
Homo sapiens, Enrichr library LINCS L1000 Chem Pert

Set type: genes differentially expressed after treatment with a drug or compound
Resource: https://clue.io/

Up-regulated or higher (16):
- ADCK2 (aarF domain containing kinase 2)
- ADGRB1 (adhesion G protein-coupled receptor B1)
- APOC4 (apolipoprotein C4)
- APOD (apolipoprotein D)
- ARHGAP35 (Rho GTPase activating protein 35)
- ASH1L (ASH1 like histone lysine methyltransferase)
- ASMTL-AS1 (ASMTL antisense RNA 1)
- ATOX1 (antioxidant 1 copper chaperone)
- BABAM2 (BRISC and BRCA1 A complex member 2)
- BLK (BLK proto-oncogene, Src family tyrosine kinase)
- CDKN2A (cyclin dependent kinase inhibitor 2A)
- CORO1A (coronin 1A)
- CPS1 (carbamoyl-phosphate synthase 1)
- HCG4 (HLA complex group 4)
- VIPAS39 (VPS33B interacting protein, apical-basolateral polarity regulator, spe-39 homolog)
- ZNF862 (zinc finger protein 862)

Down-regulated or lower (24):
ADRA1A, ANK1, AQP9, ARHGDIA, CSK, CTNNAL1, DHX38, DUSP6, EPS15, ETF1, IFI44, IL6ST, ITGB3BP, KLHDC8A, KLHL20, MLEC, PDLIM4, PLIN3, RB1, TALDO1, TANC2, TBC1D1, TCF12, WASHC3
